Set: Bendamustine_HS-578T
Species: Homo sapiens
Database: Harmonizome dataset Tahoe Therapeutics Tahoe 100M Perturbation Atlas
Description: Bendamustine perturbation in HS-578T cell line (Tahoe Therapeutics)
Set type: drug perturbation
Association: gene-drug perturbation associations by differential expression of gene following drug perturbation
Measurement: gene expression by RNA-seq

Increased expression (100):
CXCL8, GBE1, HSP90AA1, HSP90AB1, VEGFA, MSN, FNDC3B, POTEF, STAT1, FTH1, RBMS3, CENPF, MYH9, PPP1R15A, IL6ST, SLC39A14, TOP2A, CADM1, ST3GAL1, EGFR, HDAC9, EGR1, IL6, KCNMA1, ATXN1,
PGM3, DSPP, EZR, SFPQ, HIVEP2, NFKBIZ, ERRFI1, NCOR2, C6orf62, NOTCH2, AP2M1, TMF1, INHBA, PTEN, VMP1, HNRNPDL, JARID2, EIF4G1, PDE4D, XRN1, SF3A1, APLP2, NAV2, ANO6, GDI2,
SQSTM1, SMC4, NFE2L1, LYSMD3, SETX, YWHAG, SAMD9, HNRNPA1, ARF4, ATP2A2, ATP2B1, GOLGB1, UBXN4, ITPR2, KDM6A, GPC6, NLRP1, GALNT1, YWHAH, DST, KIF16B, RPS18, HUWE1, STC2, HSPA8,
LIMA1, PICALM, RPL3, DNAJC10, TNFAIP3, HSPD1, HNRNPA2B1, SON, EIF5, UAP1, CSF1, SEMA3C, MYO1B, PIK3R3, PDGFC, MYOF, USP47, BIRC3, SAMD4A, TBC1D5, TARDBP, HYOU1, AXL, ZFP36L1, HSPA9

Decreased expression (100):
FN1, HSPA5, GAPDH, COL1A1, IGFBP3, VIM, MT2A, NDRG1, COL1A2, TMSB10, SERPINE1, COL6A3, SPARC, LOXL2, TM4SF1, HSP90B1, TRIO, TGFBI, IER3, COL5A1, FBN1, AHNAK, P4HA2, PABPC1, ITGA5,
RPS8, ANXA2, FTL, CAVIN1, ACTG1, EIF1, CANX, LOX, TMEM158, HMGA2, RPL35A, MARCKS, RRBP1, HLA-B, PTMA, MT1X, ERO1A, YWHAZ, SPOCK1, GNB1, RPL8, COL6A2, TPM4, RPS6, TIMP3,
RLF, TPT1, GNAS, CALR, USP3, S100A9, NAMPT, LGALS1, ZFAND3, RPL28, LIMS1, RPL30, S100A10, RPL26, S100A6, WSB1, MAP4, PXDN, LOC112694756, RPLP1, ANKRD11, TFPI, SPAG9, RPL5, CALU,
SLC5A3, ZNF292, COL3A1, RPL19, RPL32, LMAN1, RPL34, RPL11, WASF2, RAB2A, COL6A1, TMSB4X, RPL36, LMNA, GLIS3, RPS19, RPS3, RICTOR, RPS24, PRRC1, ELL2, THY1, ECE1, H1-0, FAM162A
